Regorafenib_MIA PaCa-2
Homo sapiens, Harmonizome dataset Tahoe Therapeutics Tahoe 100M Perturbation Atlas

Regorafenib perturbation in MIA PaCa-2 cell line (Tahoe Therapeutics)

Set type: drug perturbation
Association: gene-drug perturbation associations by differential expression of gene following drug perturbation
Measurement: gene expression by RNA-seq

Increased expression (100):
- PTMA (prothymosin alpha)
- DST (dystonin)
- HNRNPA2B1 (heterogeneous nuclear ribonucleoprotein A2/B1)
- GBE1 (1,4-alpha-glucan branching enzyme 1)
- EFNA5 (ephrin A5)
- YEATS2 (YEATS domain containing 2)
- AGAP1 (ArfGAP with GTPase domain, ankyrin repeat and PH domain 1)
- SFPQ (splicing factor proline and glutamine rich)
- HNRNPH1 (heterogeneous nuclear ribonucleoprotein H1)
- STAT1 (signal transducer and activator of transcription 1)
- YWHAE (tyrosine 3-monooxygenase/tryptophan 5-monooxygenase activation protein epsilon)
- PRELID2 (PRELI domain containing 2)
- TSC22D1 (TSC22 domain family member 1)
- FMNL2 (formin like 2)
- IFI6 (interferon alpha inducible protein 6)
- SERPINE1 (serpin family E member 1)
- SYNCRIP (synaptotagmin binding cytoplasmic RNA interacting protein)
- RAD51B (RAD51 paralog B)
- PTPRF (protein tyrosine phosphatase receptor type F)
- UAP1 (UDP-N-acetylglucosamine pyrophosphorylase 1)
- ANKRD11 (ankyrin repeat domain 11)
- HNRNPU (heterogeneous nuclear ribonucleoprotein U)
- HIVEP3 (HIVEP zinc finger 3)
- PTK2 (protein tyrosine kinase 2)
- OGA (O-GlcNAcase)
- CENPF (centromere protein F)
- SQSTM1 (sequestosome 1)
- LDHA (lactate dehydrogenase A)
- IL1RAPL1 (interleukin 1 receptor accessory protein like 1)
- FOXJ3 (forkhead box J3)
- ZNF292 (zinc finger protein 292)
- PKM (pyruvate kinase M1/2)
- WSB1 (WD repeat and SOCS box containing 1)
- EXOC4 (exocyst complex component 4)
- SET (SET nuclear proto-oncogene)
- YWHAG (tyrosine 3-monooxygenase/tryptophan 5-monooxygenase activation protein gamma)
- SMYD3 (SET and MYND domain containing 3)
- TNS3 (tensin 3)
- LUC7L3 (LUC7 like 3 pre-mRNA splicing factor)
- ANKRD36 (ankyrin repeat domain 36)
- FLNB (filamin B)
- KMT2C (lysine methyltransferase 2C)
- PLEKHA4 (pleckstrin homology domain containing A4)
- HLA-B (major histocompatibility complex, class I, B)
- ENO1 (enolase 1)
- ZNF148 (zinc finger protein 148)
- CCNL1 (cyclin L1)
- NPM1 (nucleophosmin 1)
- GPRC5A (G protein-coupled receptor class C group 5 member A)
- RBM39 (RNA binding motif protein 39)
- FUBP1 (far upstream element binding protein 1)
- PRRC2C (proline rich coiled-coil 2C)
- TRIO (trio Rho guanine nucleotide exchange factor)
- B2M (beta-2-microglobulin)
- TRA2B (transformer 2 beta homolog)
- MYO10 (myosin X)
- OGT (O-linked N-acetylglucosamine (GlcNAc) transferase)
- CALM2 (calmodulin 2)
- RNF213 (ring finger protein 213)
- DENND1A (DENN domain containing 1A)
- P4HA1 (prolyl 4-hydroxylase subunit alpha 1)
- HNRNPDL (heterogeneous nuclear ribonucleoprotein D like)
- PDIA6 (protein disulfide isomerase family A member 6)
- VEGFA (vascular endothelial growth factor A)
- TANC2 (tetratricopeptide repeat, ankyrin repeat and coiled-coil containing 2)
- BNIP3L (BCL2 interacting protein 3 like)
- TTC28 (tetratricopeptide repeat domain 28)
- TPRG1 (tumor protein p63 regulated 1)
- ASPH (aspartate beta-hydroxylase)
- GIGYF2 (GRB10 interacting GYF protein 2)
- ATRX (ATRX chromatin remodeler)
- ADAM10 (ADAM metallopeptidase domain 10)
- SYNE2 (spectrin repeat containing nuclear envelope protein 2)
- SLC38A2 (solute carrier family 38 member 2)
- SDK1 (sidekick cell adhesion molecule 1)
- ERC1 (ELKS/RAB6-interacting/CAST family member 1)
- TBC1D22A (TBC1 domain family member 22A)
- DLG1 (discs large MAGUK scaffold protein 1)
- RERE (arginine-glutamic acid dipeptide repeats)
- PIAS2 (protein inhibitor of activated STAT 2)
- HSP90AA1 (heat shock protein 90 alpha family class A member 1)
- RPL35A (ribosomal protein L35a)
- RPL3 (ribosomal protein L3)
- SERPINA3 (serpin family A member 3)
- MIMS1 (mitochondrial inner membrane structural 1)
- KDM3A (lysine demethylase 3A)
- MYH9 (myosin heavy chain 9)
- ITGB4 (integrin subunit beta 4)
- CDK19 (cyclin dependent kinase 19)
- MTR (5-methyltetrahydrofolate-homocysteine methyltransferase)
- ECPAS (Ecm29 proteasome adaptor and scaffold)
- ARHGAP12 (Rho GTPase activating protein 12)
- NDRG1 (N-myc downstream regulated 1)
- GNGT1 (G protein subunit gamma transducin 1)
- BCAR3 (BCAR3 adaptor protein, NSP family member)
- TPR (translocated promoter region, nuclear basket protein)
- KDM4B (lysine demethylase 4B)
- DOCK11 (dedicator of cytokinesis 11)
- IFITM1 (interferon induced transmembrane protein 1)
- RPS27A (ribosomal protein S27a)

Decreased expression (100):
GAPDH HSPA5 LOC112694756 TXNRD1 TM4SF1 ERRFI1 VIM TMSB10 WWTR1 AHNAK PSD3 MT2A SMURF2 TMSB4X ARHGAP5 PHLDA1 FTH1 HMGA1 SCD TMEM41B CANX MT1X BIRC3 RAP2B JUN
UBC EREG POTEF TFPI TSC22D2 ZBTB38 CAPN2 YWHAZ ACTG1 ZEB1 RPL12 HDLBP TPT1 CD44 ERO1A TP63 FBXO11 KTN1 KPNA4 TRIP12 CFLAR MT1E MAP1LC3B RAB27B PYGB
RUNX1 AFF4 JMJD1C RPLP0 RPS6KA3 RPL28 EGR1 ASAP1 P4HB S100A6 TUBB GNB1 SEPTIN7 PTPN12 TAOK1 RPL4 RASSF8 EIF4A1 GAN EIF1 RAB7A IPO7 RAPH1 NFE2L2 SGMS2
RPL35 MCTP1 BICD1 ARF1 RABGEF1 RPS8 BHLHE40 CXCL8 ARIH1 ERBIN TAPBP CDCP1 SEMA3A CLTC RPL17-C18orf32 GPAT3 NT5E PTBP3 SEC24A TPI1 PTP4A2 WARS1 RASA2 USP12 ETS1
